# BRD-K12184916_-666_HA1E_6.0_h_0.63_um

Organism: Homo sapiens
Source: Harmonizome dataset LINCS L1000 CMAP Signatures of Differentially Expressed Genes for Small Molecules
Set type: small molecule perturbation
Association: gene-small molecule associations by differential expression of gene following small molecule perturbation
Measurement: gene expression by L1000 assay

Increased expression (72):
INHBA, TLE1, PLAU, BGN, ALOX5, FST, SLC29A1, INHBB, GADD45B, DUSP6, RIOK3, KLHDC2, GBP2, MYC, PCMTD2, HBP1, EAPP, NPC1, APOD, PIK3IP1, KLF11, LITAF, ARHGEF2, ADGRG6, BMP2,
TNS3, TXNIP, TNIP1, GALC, N4BP2L1, MARCKS, HMOX1, TGIF1, PAWR, EDN1, H3-3B, TFPI, KRT18, PTPRK, IRS2, IRS1, CAV2, NUAK1, ADGRL4, SMAD3, UCP2, KLHL21, GABRP, F2RL1, CD55,
KLF6, AMIGO2, MET, THBS1, BTG1, GATAD1, CHIC2, NUPR1, SAMD4A, SULF1, SQSTM1, NT5E, TPP1, FOXN3, SOX4, PLK2, IGF1R, GARRE1, ANO1, CYTH1, SFRP1, FN1

Decreased expression (47):
- 1060P11.3
- ABAT (4-aminobutyrate aminotransferase)
- AMACR (alpha-methylacyl-CoA racemase)
- AMD1 (adenosylmethionine decarboxylase 1)
- ATP5MC3 (ATP synthase membrane subunit c locus 3)
- AURKA (aurora kinase A)
- BST2 (bone marrow stromal cell antigen 2)
- CALML3 (calmodulin like 3)
- CDC25A (cell division cycle 25A)
- CTSH (cathepsin H)
- CXCL14 (C-X-C motif chemokine ligand 14)
- CYP4B1 (cytochrome P450 family 4 subfamily B member 1)
- DDIT4 (DNA damage inducible transcript 4)
- DNAJA1 (DnaJ heat shock protein family (Hsp40) member A1)
- DNAJB1 (DnaJ heat shock protein family (Hsp40) member B1)
- ENPP2 (ectonucleotide pyrophosphatase/phosphodiesterase 2)
- FABP5 (fatty acid binding protein 5)
- FAM162A (family with sequence similarity 162 member A)
- FBLN1 (fibulin 1)
- HAT1 (histone acetyltransferase 1)
- HEXIM1 (HEXIM P-TEFb complex subunit 1)
- HOPX (HOP homeobox)
- HPGD (15-hydroxyprostaglandin dehydrogenase)
- HSPA14 (heat shock protein family A (Hsp70) member 14)
- HSPB8 (heat shock protein family B (small) member 8)
- INTS6 (integrator complex subunit 6)
- KIF5B (kinesin family member 5B)
- MEIS2 (Meis homeobox 2)
- MLLT11 (MLLT11 transcription factor 7 cofactor)
- NAA15 (N-alpha-acetyltransferase 15, NatA auxiliary subunit)
- NAT1 (N-acetyltransferase 1)
- NUP98 (nucleoporin 98 and 96 precursor)
- OAT (ornithine aminotransferase)
- PI3 (peptidase inhibitor 3)
- POLE2 (DNA polymerase epsilon 2, accessory subunit)
- PPIC (peptidylprolyl isomerase C)
- PPP1R3C (protein phosphatase 1 regulatory subunit 3C)
- PSMD10 (proteasome 26S subunit, non-ATPase 10)
- PTGDS (prostaglandin D2 synthase)
- QDPR (quinoid dihydropteridine reductase)
- RRS1 (regulator of ribosome synthesis 1)
- SAMHD1 (SAM and HD domain containing deoxynucleoside triphosphate triphosphohydrolase 1)
- SPARC (secreted protein acidic and cysteine rich)
- SRSF6 (serine and arginine rich splicing factor 6)
- TARS1 (threonyl-tRNA synthetase 1)
- TBX3 (T-box transcription factor 3)
- TSPAN13 (tetraspanin 13)
